Gene set: Down syndrome DOID-14250 human GSE35561 sample 1062
Species: Homo sapiens
Database: Enrichr library Disease Perturbations from GEO
Study: GSE35561
Set type: genes differentially expressed in disease samples or models against controls
Resource: http://www.ncbi.nlm.nih.gov/geo/

Up-regulated or higher (370):
ABCA11P, ABLIM1, ABR, ACAD11, ACADSB, ADAMTS19, ADAMTS9, ADARB1, AFG1L, AHNAK, AKR1C2, ALKBH8, ALS2, ANKRA2, ANKRD20A1, ANKRD20A12P, ANKRD20A2P, ANKRD20A3P, ANKRD20A4P, ANKRD20A8P, ANXA1, ANXA4, ARF2P, ARHGAP42, ARMCX4,
ASAH2B, ASIC1, ATP8A1, ATPSCKMT, ATXN1, BACE2, BACH1, BCKDHB, BDH2, BIRC3, BRWD1, C15orf61, C20orf203, C21orf91, C5orf63, C6orf52, C8orf44, CBLB, CBS, CC2D2B, CCDC125, CCL2, CCT6B, CD244, CD53,
CERKL, CFAP418, CKB, CLCN4, CMBL, CMTM8, CNRIP1, CPEB2, CRHBP, CSRP1, CTH, CTNS, CYP1B1, CYYR1, DET1, DGKH, DHRS11, DNAJB4, DNAJC28, DNM1P46, DONSON, DPY19L2P1, DRC9, DSG2, DTWD1,
DUS3L, DYNC2H1, EFHC1, ELAVL2, EMP2, EPCIP-AS1, ETV1, EXPH5, FAM161A, FAM177A1, FAM229B, FAM3B, FAM86B1, FBXO16, FCER1A, FCGR2A, FGD4, FLVCR1-DT, FN1, FRAS1, GALNT13, GART, GAS5, GET1, GFUS,
GGCX, GJA1, GLB1L2, GLDC, GLMN, GMDS, GPC6, GPR171, GPR85, GPX8, GSTA2, GSTM3, HBB, HBD, HEMK2, HLA-DPA1, HLA-DPB1, HLCS, HMOX1, HOXB9, HPDL, HSP90AA6P, HSPA13, ID2, IFNAR1,
IFNAR2, IGFBP5, ILF3-DT, INS-IGF2, IRAK1BP1, JAKMIP2, KDM7A, KGD4, KLRA1P, KLRC4-KLRK1, KLRK1, KRT10-AS1, L3HYPDH, LACC1, LAMB1, LDB2, LHFPL6, LIFR, LINC01140, LOC100130428, LOC100130876, LOC100134822, LOC100287896, LOX, LPAL2,
LRRC28, LRRC7, LRRC9, LSM7, LTN1, LY75, LYRM7, LYZL2, MALT1, MAP9, MCM3AP, MCM3AP-AS1, MCRIP2, MED12L, MEIOB, MGC70870, MGC72080, MGST1, MIR181B1, MIR198, MIR221, MIR99AHG, MIS18A, MORC3, MPV17L,
MRAS, MRI1, MRTO4, MT1X, MUSTN1, MYO16, MYO1B, NAALAD2, NAIP, NAPEPLD, NBR1, NCEH1, NCF4, NCR3LG1, NEO1, NETO1, NEXN, NIPAL3, NTS, OAT, OCIAD2, OR4F29, OR8B2, OR8D2, ORM1,
P2RY13, P2RY14, P3H2, PAPSS2, PAQR8, PARP15, PAXBP1, PCDHGB4, PDE5A, PDLIM5, PDP2, PDRG1, PEG10, PER3, PFN2, PIGM, PIGW, PITHD1, PITPNC1, PLD1, PLEK, PLGRKT, PODXL, POLR1HASP, PPP3CC,
PRAF2, PRG2, PRMT2, PTPN21, PTPN22, PWWP3B, RAB31, RBM46, RBPMS, RELN, RGCC, RGS5, RIMS2, RNU4-1, RNU4-2, RPL39L, RRP1, RWDD2B, S100A11, SCARNA14, SCARNA7, SCN7A, SEPTIN10, SERPINF1, SETD7,
SH3BGR, SH3BP5, SHLD2, SHTN1, SIRAL2, SIRT4, SLC25A51, SLC28A3, SLC30A6, SLC35F2, SLC40A1, SLC7A2, SLCO4C1, SLFN5, SMIM11, SMIM30, SNORA16A, SNORA20, SNORA64, SNORA71D, SNORD109A, SNORD116-18, SNORD116-2, SNORD116-22, SNORD116-23,
SNORD116-24, SNORD116-26, SNORD116-6, SNORD14E, SNORD1C, SNORD24, SNORD25, SNORD36A, SNORD38A, SNORD38B, SNORD3D, SNORD44, SNORD49A, SNORD49B, SNORD54, SNORD58A, SNORD64, SNORD68, SNORD74, SNORD77, SNORD78, SOHLH2, SORD, SPTA1, ST8SIA1,
STX3, STXBP1, SYNJ1, TAMM41, TBC1D32, TC2N, TCF4, TECRL, THUMPD3-AS1, TIAM1, TMEM144, TMEM154, TMEM216, TMEM243, TMEM50B, TMPRSS11B, TNNI3, TNNT1, TRAM1L1, TRAPPC4, TRAPPC5, TRIM16L, TRIM4, TSGA10, TSPAN13,
TSPAN5, TSPYL5, TST, TTC39C, TXNDC16, U2AF1, UBE2G2, UBE2M, UBQLN4, UCHL1, UQCC5, URB1, USP25, USP40, VPS26C, WDCP, XPNPEP3, YAE1, YBEY, ZBTB21, ZCWPW2, ZDBF2, ZDHHC14, ZFP62, ZNF114,
ZNF215, ZNF229, ZNF232, ZNF280D, ZNF311, ZNF320, ZNF321P, ZNF322, ZNF37A, ZNF404, ZNF43, ZNF528, ZNF557, ZNF561, ZNF589, ZNF681, ZNF708, ZNF749, ZNF83, ZNF845

Down-regulated or lower (229):
AADACL3, ACER2, ADGRV1, AFP, AKR1E2, AKT3, ALDH1A1, ALG10, ALOX5AP, ANKS4B, ARHGAP15, ARHGEF3, ARHGEF6, ARID5B, BIN2, BPIFA3, CAV1, CD180, CD200R1, CD226, CD24, CD300A, CD300E, CD34, CD52,
CD69, CES1, CFAP161, CHCHD2, CHRM3, CKAP2L, CLDN6, COL24A1, CPA3, CR1L, CTNNBL1, CXCL2, DAZAP2, DDX60, DDX60L, DEFB108B, DEFB124, DHRS9, DNAJC15, DTX3L, DYNLT3, EGF, EGR1, EHMT1, ELMO1,
EPSTI1, ERG, ETV6, FAM209B, FAM217B, FAM30A, FAR2, FCRL6, FLI1, FLJ00290, FLJ16171, FREM1, FUT5, GABRE, GABRQ, GAGE12C, GCOM1, GDA, GIMAP2, GIMAP5, GNAI1, GSTT2B, H1-1, H1-3, H19,
H2AC4, H2AJ, H2BC14, H3C2, H4C13, HBEGF, HEMGN, HIVEP2, HPS3, HYDIN, IFI16, IFI27, IFI6, IFIH1, IFIT1, IFIT3, IFIT5, IGHV5-78, IL1B, IL2RG, IL36A, IRAK3, ITGA9, ITM2A, ITPRID2,
KDR, KNTC1, KRT81, KRT84, KRTAP10-4, KRTAP10-5, KRTAP5-1, KRTAP5-10, KRTAP5-3, KRTAP5-4, KU-MEL-3, LAX1, LCT, LINC00216, LINC00839, LINC02873, LOC100134868, LOC100506571, LOC403323, LOC440173, LOC441233, LOC654342, LYST, M6PR, MBOAT2,
MCTP2, MDGA2, MEG3, MIR193A, MIR196A1, MIR197, MIR205HG, MIR23A, MIR30C2, MIR326, MIR9-1, MMRN1, MOP-1, MPDZ, MPIG6B, MRAP2, MX1, N4BP3, NCKAP1L, NFKBIZ, NLRP2, OAS1, OAS2, OCR1, OR10P1,
OR13H1, OR2L8, OR5C1, OR7E35P, ORM2, OSBPL6, PARP14, PARP9, PAX8-AS1, PDE4B, PDE6G, PDE8B, PECAM1, PF4, PF4V1, PIK3C2B, PLA2G2A, PLXNC1, POTEE, POTEF, PRICKLE1, PRKCB, PRKCH, PROK1, PRTFDC1,
PTGS2, PTPN5, PTPRC, PYY, RAB27B, RASAL3, RGS2, RIGI, RNU105C, RORA, SACK1C, SAMD9, SCARNA10, SCARNA11, SCG2, SDCCAG8, SERPINA4, SERPINB9P1, SERPINE2, SLC15A4, SLC5A12, SLITRK4, SNORA48, SNORA55, SNORD113-3,
SNORD114-2, SNORD114-26, SNORD114-3, SNORD13P1, SORT1, SP100, SP140L, SRGN, TAS2R31, TESPA1, TIPE3, TM4SF1, TMSB15A, TNFSF10, TSPAN15, TTC7B, TYW3, UBASH3B, UGT3A1, XAF1, XCL1, ZFP28, ZNF300, ZNF439, ZNF558,
ZNF559, ZNF559-ZNF177, ZNF560, ZNF667-AS1
